Gene set: PPAT
Species: Homo sapiens
Database: Harmonizome dataset LINCS L1000 CMAP CRISPR Knockout Consensus Signatures
Description: phosphoribosyl pyrophosphate amidotransferase. The protein encoded by this gene is a member of the purine/pyrimidine phosphoribosyltransferase family. It is a regulatory allosteric enzyme that catalyzes the first step of de novo purine nucleotide biosythetic pathway. This gene and PAICS/AIRC gene, a bifunctional enzyme catalyzing steps six and seven of this pathway, are located in close proximity on chromosome 4, and divergently transcribed from an intergenic region. [provided by RefSeq, Mar 2011] (NCBI Entrez Gene Database, 5471)
Link: https://ncbi.nlm.nih.gov/gene/5471
Set type: gene perturbation
Association: gene-gene associations by differential expression of gene A following perturbation of gene B
Measurement: gene expression by L1000 assay

Increased expression (249):
SFN, HERPUD1, CXCL12, KRT5, GGH, DCXR, TMSB15A, RPA3, MAGEA3, ZNF423, LSM5, HS2ST1, GOLM1, ALDH1A3, ADO, CD200, PRKD3, CYP1B1, PDIA3, HEY1, SLC5A6, NTS, HMGB3, ALCAM, CXCL14,
LYVE1, SPARC, NFKB2, MYH11, IGFBP2, GNAS, C14orf132, SERPINE2, BGN, ALDH1A2, MPO, DPYSL3, EIF5A, ESD, PTGIS, MGP, KRT19, LOXL1, TOX, GPD1L, MSX1, GINS2, CCL21, POGLUT2, RTL8C,
NUDT9, IL13RA2, MSMO1, TXNDC9, SFTPC, GARS1, ACAT2, VCAN, MAB21L2, DMBT1, FASN, TNC, RGS4, MFAP2, BPIFA1, TSPAN7, RPS6KA2, OAT, ANK2, IMPDH2, KIF11, WASHC4, LIG1, CEACAM5, RCAN1,
PRDX2, KIF15, ISL1, GPM6B, CEACAM6, SAP30, GPSM2, DEFA5, LTBP1, PTN, TRIP13, FGFR1, ZCCHC24, VPS72, CCNF, GLB1, GINS1, FEZ1, TEK, SSBP2, TBXA2R, MANF, PDGFRA, LYPLA1, CEP170,
HPGD, MAD2L1, NRN1, ASCL1, C7, ZCCHC14, AKR7A3, RUBCNL, GOLGA7, CCDC47, FANCI, ID1, CNN3, HMGCS1, ZDHHC6, CDCA4, KIF18B, TUBA1A, TWIST1, RCN2, LBR, MXRA7, CHEK2, HAND2-AS1, HYOU1,
FABP1, DCHS1, SFTPA2, MYBL1, IGFBP5, ACTA2, NANS, CEP15, LMNB1, MOXD1, EIF2S3, MYH10, EPHX1, MAP2K6, FBXO11, PENK, SRSF1, DEFA6, NES, PSIP1, MFAP4, AURKB, FSTL1, AKR7A2, ARHGEF40,
PKIA, AASDHPPT, CAPN6, EPRS1, TMEFF1, SMC2, CES1, RPIA, TOMM34, RAD51AP1, NEMP1, NR2F1, CDC45, AMACR, TNFSF13B, ST6GAL1, ITGBL1, CASP2, PDE4B, CDC7, SCD, NDN, CD83, CIAO3, GINS3,
CRABP1, EYA1, S100A7, HADHA, EDNRB, DDHD2, SCML2, RPP30, TYRP1, DPYD, SDHD, FHL1, EDN3, NCAPD2, MARCKS, PCP4, BCHE, FCHSD2, FCN3, EMP2, CH25H, ROBO1, NDFIP1, TMEM106B, NTRK2,
FTO, DSG3, LRIG1, RRAGD, GREM1, HILPDA, ZFP36L1, NUDT21, S1PR1, CYP2A6, SFRP1, SLIT2, SERHL2, POLE2, DSCC1, C4BPA, BMP4, NFIB, SPRR3, NDNF, TMEM255A, PRIM1, SCGB1A1, ADGRL2, CCNB1,
KRT6B, MS4A1, HS3ST2, CDKN1B, ATP5MC3, CETN3, PLA1A, TPX2, SEPTIN11, NAP1L1, TSPO, NPY, IFT52, BIRC5, COL3A1, NPRL2, SCN3A, CSTA, AUTS2, FAM171A1, RAD51, DHCR24, LRRN3, TMEM204

Decreased expression (249):
MAP7, MX1, HSPA1A, MBOAT7, IFI44L, ISG15, HSPB1, S100P, IFIT1, CNPY3, HERC6, CXCL10, MIR22HG, SIK1, FIS1, MAP3K5, MYRF, CRYAB, PLK2, PEG10, MX2, RNF128, TFPI2, TFF1, TENT5A,
MVP, TM4SF1, RELB, PYCARD, GADD45A, CXCL9, TAP1, SERPINB1, LGALS2, TPD52L1, NID2, F2RL1, LCN2, PERP, OAS1, CDKN1A, H2BC12, TIMM17B, GPRC5A, ADAMTS1, RBM47, NVL, CD55, NKG7, YBX3,
STAT1, TXLNA, TMPRSS4, AMDHD2, S100A4, SPATS2L, CAMK2N1, ASNS, MBL2, VEGFA, KLF6, IRF9, KLK11, AK1, CDS1, OAS3, H1-2, CXCL11, ALDH1A1, BST2, SMPDL3A, ELL2, PHLDA2, INPP4B, MYO6,
KCNJ15, FN1, SLC38A1, TBC1D8, VAMP8, BIK, ALDH3B1, PARP12, ABCG1, DAPK1, ACTN4, PFKL, CHMP4A, MYOF, IFI6, ATF3, KYNU, MAST4, RTN2, BCAS1, JUNB, SERPINA5, ABCC3, CLTB, TFRC,
CHAC1, TNFRSF12A, SGK1, IFIH1, IFI44, HSPA4L, AKAP9, SHTN1, QPCT, LGALS8, KLHL21, DKFZP586I1420, ANXA3, KLK10, PXDC1, LITAF, DDX21, GALC, TGFBI, SLC7A11, IGF2BP3, CHI3L1, VNN1, IFI27, ASS1,
IRS1, NPTX2, GBP2, OGFRL1, DNAJC12, AHI1, KLK6, DDX60, ZBED2, PIM1, STC1, CCN2, LRRC1, CTSH, DNAJB2, CLPX, PLXND1, DEPP1, PDZK1IP1, NECTIN2, EPHA2, PFKP, GBP1, APOL1, FHL2,
POLDIP2, PRSS23, SUMO3, SLC1A1, RND3, SOWAHC, MET, DNM1L, MNDA, ANGPTL4, PPP1R15A, GSTP1, CACNA1A, TRIB2, TRIM22, SOD2, CFB, EPS8L2, LAT2, CTNND1, LXN, RTP4, INAVA, FOSL2, LAMA3,
SCEL, HOMER2, OBSL1, SLC14A1, ERBB3, CA2, ANXA4, KLK5, PACSIN2, PLA2G2A, PPFIBP2, GPX3, ST3GAL1, PIEZO1, HSPA6, TAOK3, UBE2G2, UCP2, HSPA2, TGFA, H2BC5, SLC2A1, IPCEF1, DYNLL1, RGS2,
AMIGO2, BTG2, BHLHE41, XAF1, HOXC10, TARBP1, AGTR1, BMP2, EPS8, PSMB8, PPL, CXCL8, TCTA, SPOCK2, SERPINB6, FCER1A, UBE2L6, PLBD1, MAP7D1, DCLK1, USP18, ZMYM2, ADM, ARHGEF3, CD14,
PDXK, IL6R, BEX4, AHNAK, CD1E, ELF4, SOCS2, TIPARP, ITM2C, ZMYND8, CDA, CST6, CLIC3, CDC34, MAT2A, ITGA3, LOC105375355, GALNT14, CDH1, MBNL2, FCGBP, KRT7, ULK1, ITGAE
